Organism: Homo sapiens
Source: Enrichr library LINCS L1000 Chem Pert
Set type: genes differentially expressed after treatment with a drug or compound
Resource: https://clue.io/

Up-regulated or higher (46):
- GOLGA8B (golgin A8 family member B)
- KDELR3 (KDEL endoplasmic reticulum protein retention receptor 3)
- FOCAD (focadhesin)
- COMMD8 (COMM domain containing 8)
- PODXL (podocalyxin like)
- ALDH5A1 (aldehyde dehydrogenase 5 family member A1)
- HOXC6 (homeobox C6)
- RPS4Y1 (ribosomal protein S4 Y-linked 1)
- ID2 (inhibitor of DNA binding 2)
- COL1A2 (collagen type I alpha 2 chain)
- TSPAN13 (tetraspanin 13)
- SERPING1 (serpin family G member 1)
- ARPC1B (actin related protein 2/3 complex subunit 1B)
- TNNC1 (troponin C1, slow skeletal and cardiac type)
- GPM6A (glycoprotein M6A)
- IFITM1 (interferon induced transmembrane protein 1)
- SEL1L3 (SEL1L family member 3)
- HLA-DQA1 (major histocompatibility complex, class II, DQ alpha 1)
- SERPINB1 (serpin family B member 1)
- STC1 (stanniocalcin 1)
- CRYAB (crystallin alpha B)
- TSPAN31 (tetraspanin 31)
- SERPINE2 (serpin family E member 2)
- AK4 (adenylate kinase 4)
- MYO1B (myosin IB)
- SLC67A1 (solute carrier family 67 member 1)
- GPX3 (glutathione peroxidase 3)
- IL1B (interleukin 1 beta)
- RUBCNL (rubicon like autophagy enhancer)
- CPT1A (carnitine palmitoyltransferase 1A)
- PSPH (phosphoserine phosphatase)
- TOM1L1 (target of myb1 like 1 membrane trafficking protein)
- NPDC1 (neural proliferation, differentiation and control 1)
- TMEM45A (transmembrane protein 45A)
- PECAM1 (platelet and endothelial cell adhesion molecule 1)
- PLS3 (plastin 3)
- CXCL5 (C-X-C motif chemokine ligand 5)
- IDH2 (isocitrate dehydrogenase (NADP(+)) 2)
- CHI3L1 (chitinase 3 like 1)
- SLC5A6 (solute carrier family 5 member 6)
- THY1 (Thy-1 cell surface antigen)
- CBLB (Cbl proto-oncogene B)
- RHOQ (ras homolog family member Q)
- NRN1 (neuritin 1)
- SMC1A (structural maintenance of chromosomes 1A)
- DEPTOR (DEP domain containing MTOR interacting protein)

Down-regulated or lower (130):
ABL1, ADRB2, AREG, ARID4B, ATF3, AUTS2, BAG5, BMP2, BTG1, BTG2, CAMK2N1, CCNF, CD24, CDK17, CDKN1B, CEBPB, CITED2, CREBBP, CRYBG1, CXCL1, CXCL14, CXCL8, CYTH1, DCLK1, DDIT4,
DNAJB1, DUSP1, DUSP4, DUSP5, DUSP6, DYRK1A, DYRK2, EIF5, EPHA2, F2RL1, FAS, FASTKD5, FKBP5, FN1, FOSL1, FOXJ3, FOXO1, FOXO3, GADD45A, GCLC, GDF15, GEM, HMGA2, HNMT, HNRNPDL,
HOXA5, IER2, IER3, IER5, IKZF1, ISG20L2, JUN, JUNB, JUND, KAT6A, KHDC4, KLF4, KLF6, KRT14, KRT23, LRIG1, LTF, MAFB, MAFF, MAT2A, MCL1, MED17, MT1H, MT2A, MTSS1,
MYC, NET1, NFIL3, NFKBIA, NPAT, NRIP1, PHLDA1, PTGER4, PTX3, RBM15, RGS1, RGS2, RHOB, RIN2, RND3, RNF139, RPP38, RRAS2, RRS1, SDC4, SERPINA1, SERPINB2, SERPINE1, SESN1, SGK1,
SIRT1, SLC30A1, SLC35F2, SLC7A11, SMAD3, SMAD7, SNAI2, SOCS1, SOX4, SPRY2, SUV39H1, SYNJ2, TACSTD2, TBP, TBX3, TFAP2A, TGFBR3, TGIF1, TIPARP, TJP2, TNFAIP3, TOB1, TUBB2A, UPP1, WEE1,
WLS, YTHDF1, ZFAND5, ZFP36, ZFP36L2

Gene set: LJP006 MCF10A 3H-BMS-387032-10
